Organism: Homo sapiens
Source: Enrichr library Gene Perturbations from GEO
Set type: genes differentially expressed after knockdown, knockout, mutation or overexpression of the named gene
Resource: http://www.ncbi.nlm.nih.gov/geo/

Up-regulated or higher (406):
CTSC, KITLG, ERBB3, S100P, DEPDC1, MACC1, NEMP2, TACSTD2, KLK10, SPRED1, CLDN1, H1-5, FKBP14, PHGDH, TMSB4XP6, FYB1, IGFBP6, TICRR, CSTA, TMSB4X, RNASE7, WDHD1, TCN1, CD24, XRCC2,
TMEM184B, PROM2, BMP1, CCNB1, FBN2, COL12A1, STK39, ASPM, KRT13, NT5C2, STC1, DAPL1, EPHA2, MARCKS, AURKB, MUC21, PTPRZ1, RAB25, GJB2, IFITM10, LMNB1, ITGA5, MYBL2, IGSF3, TM4SF1,
CCNB2, ANLN, SPINK5, LURAP1L, CCND1, RAB27B, ARHGDIB, RBPMS, PMEPA1, GINS1, FLNA, DOCK5, S100A8, CXCL8, GPRC5A, BTBD3, ID2, BDKRB1, CXCL1, HS6ST1, FAT1, AQP3, HSD17B2, VSNL1, ST6GAL1,
FABP5P3, DLGAP5, AREG, CD68, SERPINE2, DCN, CD36, PLXNA2, NRP1, PFKP, NAV1, GOLGA8IP, ARL4C, GPX2, XBP1, SLPI, MIR21, CCNA2, LRIF1, PGBD5, MRGPRX3, KRT4, PTGFR, SCARB1, TENT5A,
MMP28, C4orf46, MYADM, IL1B, NPR3, BUB1, AGAP4, ABCA6, DAPK1, GSDME, FGFBP1, AURKA, LAMC2, DKK1, CDSN, MELK, TFPI, RIPK4, ATP9A, ASAP2, OR14A16, LYPD3, KIF23, SERPINB2, MARK1,
PHLDA1, CLDN7, AOX1, PCID2, SNORA15, SERPINB13, STS, ABCC3, PIP, SNORD116-21, CHST15, MYO1B, SERPINB7, A2ML1, ARHGAP32, STAP2, NRIP1, ATP6V1B1, LXN, CCDC80, PPP2R2C, LAMB3, FAM111B, PLCG1, CDK6,
GCNT3, BARD1, SNORD115-43, EREG, BHLHE40, KRT7, SLC44A2, KRT81, SPRR1B, PRC1, ITGA3, CDCA2, SRPX2, SNORD78, NRCAM, DUSP4, SORL1, TRIB1, VTCN1, SLC37A2, PFN4, UPK3BL1, SACK1A, FN1, RAC2,
HPGD, RND3, SLC44A5, ANXA1, IL1A, RAPH1, VCAN, EGLN3, KLK7, MKI67, CRAT, SLC15A2, ECT2, TSC22D2, PI3, NCOA7, ATOSB, EHF, TUFT1, KRTAP4-11, ELF3, KDELR3, SPRR2A, DHRS3, MPZL2,
KYNU, ANKRD20A1, PLK2, TIMP2, NTN4, PRXL2A, LIMA1, EPB41L4A, SAMD9, PRICKLE2, ALDH3B2, HOXC13, MAL2, B4GALT5, MSMB, AKR1B10, NPIPB3, TFAP2C, P4HA1, MIR154, TPD52L2, GRN, RALGPS2, ETV5, SLFN12L,
FAM3C, CLCA2, ZNF561, TMSB4XP2, SCGB1A1, MPP7, GXYLT2, GNA15, PPARGC1A, PLSCR3, TPST1, TGFB2, SULT1E1, TOP2A, LAMA5, ANKRD50, CEACAM6, PRR11, ARHGEF2, RRBP1, PXDN, SERINC2, RAI14, RAET1L, IRS1,
ADSS1, CLCA4, ENTPD3, F3, S100A9, LTBP1, LGALS3BP, RASSF5, KRT10, SPRR3, DUSP6, CCNYL1, SPRR1A, AZGP1, ZNF761, LOXL2, SSH3, SERPINB3, XDH, PLOD2, PTGES, LINC02901, GSDMC, CYTOR, SLC16A2,
LPCAT2, ZNF711, NCF2, CCL20, TOP1, ZNF790, MAP3K5, MSLN, SLC7A11, ANKRD22, CFI, PALMD, PLAU, SATB1, SCEL, RPS6KA2, IL1RAP, TREM1, SHCBP1, CSF3, MALL, ZNF841, ID1, NPAS2, STK17A,
TNS3, CENPF, PLAC8, SMAD3, MUC16, SNORD115-44, SH2D4A, IKZF2, NEBL, CENPV, RUMY4, RBMS2, NCF1, ZNFX1, MID1, SLCO3A1, ADGRF1, EVI2B, UGCG, EXO1, KCNK2, SRGAP3, NT5E, CRABP2, MAML2,
TGM2, KIF13B, UBE2C, SPTLC3, TSPAN1, LRP8, VEGFC, STIL, GCLC, SEMA5A, SLFN5, RDH10, SPTSSB, SHC1, ID3, WNT5A, ZNF737, TINAGL1, TMEM45A, RAET1E, PXMP4, TTI1, GDPD3, MAP1B, HBEGF,
OCLN, GPR141, GALNT2, PDGFC, DDR1, CA2, ITGB6, ANXA3, OSBP2, ADGRG1, IGHG1, CAMK2N1, MYOF, IFI44L, SEMA3C, CD14, ANAPC1P1, JAG1, DPY19L4, IL18, RASAL2, THBS1, IL20RA, TXNDC17, SERPINE1,
ITGA2, NLGN4X, EPHA4, SLITRK6, LOC442132, TNFSF10, DTL, POF1B, TGM1, FAT2, PSCA, CYP4Z1, CXADR, PITPNC1, THSD4, LCN2, PLA2G2A, GFPT2, SPG7, CDC6, SESN3, TPX2, SLC6A14, QSOX1, H3C2,
ALDH3B1, FAP, ANKRD29, SEMA6D, SLC39A8, TMEM156

Down-regulated or lower (193):
AASS, ABHD6, ABLIM3, ACER2, ACOT1, ACOT2, ACSL1, ACSS1, ADH1A, ADH1B, ADH1C, ADTRP, AGAP5, AKR1C6P, ANKS1B, AOPEP, APMAP, ATP1B1, BRD10, BRD8, BST2, C3orf38, CAMSAP3, CCDC51, CCDC74B,
CCND2, CDC37L1, CGGBP1, CHI3L2, CIPC, CNTLN, CNTN3, CPSF4, CPVL, CREBRF, CXCL16, CYP1B1, CYP39A1, CYP3A4, CYP4B1, CYP4F12, CYP4F3, CYSTM1, DCAF11, DENND4C, DEPTOR, DGKE, DMAC1, DNAJC8, DOCK8,
DSEL, ECHDC3, EOGT, EPHB6, ERVMER34-1, ESRP1, ETNK2, FLJ45950, FUCA2, GBE1, GHR, GLS2, GOT1, GPNMB, GPSM2, GREB1, GRK3, GSTA4, GSTM4, GUSBP2, H2BW4P, HAUS6, IGSF9B, IL1R1, IL6R,
INPP5A, IQGAP2, IRX2-DT, JAK2, KANK1, KCNB1, KDM4C, KDR, KIF27, KLHDC8B, KRT15, KYAT1, LIFR, LMCD1, LPIN1, LRRC37A2, LRRK2, LYPLA2, MAFB, MED28, MEIS1, MIOS, MIR3074, MLLT3, MPDZ,
MSL3B, MT1F, MT1X, NFIB, NPL, NR1D1, NUPR1, ODC1, PAK3, PCDHB10, PCDHB12, PCDHB14, PCDHB16, PCDHB2, PCDHB4, PCDHB9, PDCD4, PHYH, PI4KAP1, PIP4P1, PLEKHH1, POGLUT3, POTEH, PPFIBP2, PPL,
PPM1L, PRKCE, PSAT1, PSIP1, PSMB10, RAB11FIP2, RANBP6, RCL1, RGS2, RHOB, RIC1, RNF115, RNU1-28P, RSPO2, RTN1, RYBP, SCARNA10, SCARNA5, SCNN1G, SELENBP1, SELENOP, SEPTIN6, SERPINA3, SESN1, SGF29,
SGK1, SGPP2, SH3PXD2A, SHQ1, SLC16A14, SLC2A14, SLC7A8, SMARCA2, SMIM14, SNORA23, SNORA49, SNORA5A, SNORD104, SNORD13P3, SNORD3D, SPANXA2-OT1, SPDYE8, STOM, SYN3, TACC2, TBC1D3C, TERC, TGFBR3, THNSL2, TMT1A,
TNFAIP8, TNS1, TSC22D3, TTC39B, UBA3, UGT2B7, UHRF2, USP32P2, USP54, VARS2, WDR19, XPC, YBEY, ZDHHC21, ZNF204P, ZNF22, ZNF487, ZNF654

Gene list: ERBB3 OE human GSE37009 sample 2741
Study: GSE37009
